Organism: Rattus norvegicus
Source: Enrichr library DrugMatrix
Set type: genes differentially expressed in rat or human cells and tissues after a compound
Resource: https://ntp.niehs.nih.gov/drugmatrix/

Up-regulated or higher (379):
Aadat, Abhd14a, Acadm, Acadvl, Acat1, Acsm2, Acss2, Acvr2b, Acy1, Acyp1, Add3, Agxt2, Aifm1, Ak3, Akr1b15, Akr7a3, Alas1, Aldh6a1, Amfr, Ankrd10, Ankrd13c, Ankrd37, Apoo, Arf4, Arhgap18,
Arl2bp, Aspg, Atp1b1, Atp5f1a, Atp5f1d, Atp5mf, Atp5pb, Atp6v0b, Atp6v1f, Baz1b, Bbs2, Bcl7c, Bdh2, Bet1, Bkgd, Bola1, Bpnt1, Bri3, C1h11orf58, C5h1orf174, C5h1orf210, Calb1, Calml4, Cand1, Card19,
Cbx7, Ccn2, Ccni, Cdc50a, Cdv3l1, Chchd3, Chd1l, Chdh, Chpt1, Churc1, Ciao2a, Cisd1, Cmbl, Col4a5, Commd5, Cops9, Cox7a2l, Cox7b, Cpped1, Creld2, Cryab, Crym, Cs, Csde1, Cstb,
Cth, Ctsh, Cxcl12, Cyb5a, Dcxr, Ddc, Ddx27, Decr1, Defb1, Depp1, Dio1, Dmgdh, Dnaja2, Dnajc8, Dpys, Dstn, Dus1l, Echs1, Eci3, Edf1, Egf, Ehhadh, Eif3h, Eif4a1, Emc3,
Emcn, Enpp3, Esd, Etfb, Ewsr1, Fam111a, Farsb, Fbxl14, Fbxo22, Fbxo9, Fmc1, Fmnl1, Fmo3, Folr1, Fth1, G0s2, Gabarap, Gadd45gip1, Gamt, Gbe1, Gc, Gchfr, Gclc, Gclm, Gk,
Gldc, Glod5, Glrx3, Glul, Gnpnat1, Golga7, Grhpr, Grpel1, Gsta3, Gstp1, Hacl1, Hadh, Hadhb, Hand1, Hao2, Hcfc1r1, Hdac6, Hdip1, Herpud1, Hibadh, Higd2a, Hmg20b, Hmgb1, Hnmt, Hnrnpf,
Hnrnpk, Hoga1, Hpn, Hspa5, Hspa8, Hspe1, Hypk, Iah1, Id2, Idh3a, Il33, Ilk, Immt, Imp3, Inmt, Jade1, Kcna2, Kdelr2, Kgd4, Klf15, Pnp, Kmo, Krt7, L3mbtl2, Lactb2,
Lage3, Lamtor2, Lamtor4, Larp4b, LOC103690178, LOC120101643, LOC685548, LOC686139, LOC690109, Lrpap1, Ltap1, Lyz2, Mag, Man2c1, Manf, Map2k5, Mcrip2, Mdh2, Med20, Mgat4b, Mif, Mpc1, Mpnd, Mpp1, Mrpl15,
Mrpl32, Mrps14, Msrb1, Mtmr6, Mtx2, Myh9, Napa, Nat8f3, Ncbp1, Ndfip1, Ndufa3, Ndufb11, Ndufb7, Ndufb8, Ndufs2, Ndufs6, Ndufv2, Nedd4, Nfe2l2, Nherf1, Nipsnap1, Nlgn2, Nme2, Nnt, Nop10,
Nptxr, Nudt4, Oaf, Oplah, Osgin1, P4hb, Pabir1, Pacc1, Pacsin2, Pah, Palm2akap2, Park7, Pcbp1, Pcbp4, Pck1, Pdcd6, Pdcd6ip, Pecr, Per1, Pfdn1, Pfdn2, Pfdn5, Pgk1, Pgrmc1, Pip4k2c,
Pklr, Plbd2, Plin3, Plpbp, Pold4, Polr2f, Pon2, Popdc2, Ppp1ca, Ppp1r1b, Ppp1r36, Ppp2cb, Prdx1, Prelid1, Prodh1, Prss8, Psma2, Psmb4, Psmb7, Psmd11, Psmd3, Pxmp4, Pyroxd2, Rab3ip, Raly,
Ran, Rap1gap, Rbis, Rbm3, Retsat, Rhoc, Rida, Rims2, Rnf181, Rpl23, Rpl35a, Rpl39, Rpl6, Rps10, Rps17, Rps20, Rps3a, Rpsa, Rtcb, Samm50, Sar1b, Scn1b, Scoc, Scp2, Sdcbp,
Selenbp1, Selenof, Selenop, Sert1, Sft2d1, Slc13a2, Slc22a1, Slc22a2, Slc25a10, Slc27a2, Slc2a5, Slc38a2, Slc6a18, Slc9a3, Slco1a1, Sltm, Smndc1, Snn, Snrpel1, Snw1, Snx3, Son, Sostdc1, Spcs3, Spp2,
Sppl2a, Stard10, Stmp1, Stt3b, Sub1, Suclg1, Sult1c2a, Sypl1, Tacr1, Tbc1d10a, Tbca, Tceal8, Tgoln2, Thap4, Timm10, Timm21, Timm8a1, Tln1, Tm9sf2, Tmbim6, Tmed2, Tmed4, Tmed7, Tmem150a, Tmem205,
Tmem223, Tmlhe, Tnfsf12, Tns1, Tomm20, Tpt1, Tram1, Trap1, Trappc5, Trappc6a, Tsc22d3, Txn1, UGT1A6, Uqcrh, Usp2, Vdac3, Vdr, Vegfa, Vps25, Vps29, Vps72, Washc3, Wnk1, Wsb2, Xylb,
Yrdc, Zfand6, Zfp354a, Zfp746

Down-regulated or lower (221):
Abcb6, Abhd17c, Acaa1b, Acadl, Acsl4, Adh1c, Agrn, Alad, Alas2, Anp32a, Anxa1, Ap2m1, Apcs, Apoe, Atp5f1c, Atp5mc2, Atp5mc3, Atp5po, Atp6ap2, Atp6v1c1, Atrnl1, Bex3, Bloc1s2, Bmal1, Btbd2,
Btg2, C13h1orf115, C18h18orf32, Calm2, Casr, Cavin3, Ccdc47, Ccng1, Cd63, Cd74, Cdc42, Cdh1, Cdipt, Ces1c, Chst10, Cib1, Cisd3, Clns1a, Cltrn, Cndp1, Copb2, Cops4, Cotl1, Ctsl, Cul3,
Cwc27, Cxxc5, Cyp2e1, Dcn, Diaph1, Dpp4, Dpp7, Dusp7, Eef1b2, Eif2s1, Eif4g2, Eln, Epcam, Ephx2, Ermp1, Ethe1, Faap24, Fbxo7, Fbxw5, Fibp, Flna, Fmo1, Fos, Fxyd2, G6pc1,
Gadd45a, Gatm, Ggh, Glb1, Glmp, Gpx3, Grn, Gss, Gsta2, Gtf2b, Guk1, H1f0, Haao, Hbs1l, Hexa, HIST1H4B, Hmga2, Hprt1, Ibsp, Igfbp5, Isyna1, Jtb, Lamp1, Lamtor1, Ldha,
Ldhb, Lmbrd1, LOC302085, Lrp2, Lypla2, Manba, Mbd3, Mesd, Mfn2, Mgst1, Mmp14, Mrfap1, Mrpl28, Mrps24, Mrps5, Ndrg1, Nedd8, Nek7, Net1, Nit1, Nrep, Nsmaf, Nudt14, Nudt16l1, Odc1,
Papss1, Pgam1, Pgap6, Phb2, Plcg1, Pmvk, Pnpla2, Pnrc1, Ppp3ca, Prdx2, Prodh2, Prph, Prxl2b, Psat1, Psma4, Psma6, Psmc2, Psmc4, Psme1, Psmg1, Psph, PTHR1, Pttg1ip, Rab11a, Rab17,
Rab29, Rack1, Rarres2, Rbm8a, Ren, RGD1561181, RGD1564906, Rnf10, Rpl10a, Rpl32, Rps11, Rps15, Rps8, RT1-Da, Rtl8a, S100a16, S100a4, Sdhb, Sdhd, Sf3b2, Sft2d2, Slc12a2, Slc16a1, Slc22a12, Slc25a3,
Slc25a30, Slc29a3, Slc31a2, Slc3a1, Slc4a4, Slc7a7, Sod1, Sparc, St3gal6, Stard7, Stat3, Stau1, Stmn1, Sumo3, Swi5, Tagln2, Tcp1, Tff3, Tgm2, Thada, Tmem14c, Tmem256, Tmem50a, Tollip, Tpcn1,
Trim35, Triobp, Tsc22d1, Tspan3, Tst, Tubb4b, Txnip, Tyrobp, Uap1l1, Uba2, Ube2b, Umod, Vim, Vkorc1, Vps51, Xpo7, Ybx3, Zeb1, Zfp330, Zfp36l1, Zfp469

Gene set: NN-Dimethylformamide-140 mg/kg in Saline-Rat-Kidney-3d
